# CPC019 VCAP 24H-BRD-K99502566-10.0

Organism: Homo sapiens
Source: Enrichr library LINCS L1000 Chem Pert
Set type: genes differentially expressed after treatment with a drug or compound
Resource: https://clue.io/

Up-regulated or higher (47):
ADAR MEST DACT1 CCDC144A ESYT1 HBB ANXA2P2 GPRASP3 PLS1 ZNF365 CSH1 PKP3 CD4 AOX1 GPER1 ELL WASHC4 DPF2 CAPRIN1 CUL4A ADAMTS7 AASS APOE CREB1 ATN1
CALU GCAT ASCC3 EIF4B AP3S2 AGPAT3 CDKN2D ETAA1 IQGAP1 ARHGAP33 CASP10 AAK1 DNTTIP2 AKT1 ABCC3 RETREG2 SASH3 ANXA2P1 CASP1 AGPAT4 MELK SKIC2

Down-regulated or lower (24):
ADGRE3, ARL1, ASGR1, BSPRY, CAPN2, CASP3, CDK2, CLIC3, CNOT4, COPB2, DNAJC9, EED, EML3, GUCY1A2, H2AC6, HGF, HLA-DRA, MBNL2, RFX5, SMNDC1, ST7, TSPAN4, TUBB6, UBE3B
